Gene set: Ezh2 Heterogygous Verses Young GSE137772 1
Species: Mus musculus
Database: Enrichr library RNAseq Automatic GEO Signatures Mouse
Study: GSE137772
Set type: genes differentially expressed between conditions of a GEO RNA-seq study

Up-regulated or higher (250):
1700010I14Rik, Adh5, AIM1, Akr1c13, Akr1e1, Anapc16, Anp32a, Apip, Apool, Aptx, Arl6ip1, Asnsd1, Atg12, Atg3, Atp5pb, Atp6ap2, Atp6v0e, Atp6v1d, Atp6v1e1, BC022960, BC031181, Bfar, Bid, Bst1, Bud31,
Ca6, Casp3, Cbr2, Ccdc174, Cdsn, Cep15, Cfap126, Chmp3, Chmp5, Clta, Commd3, Coprs, Copz1, Cox16, Cox4i1, Cox7a2l, Cox7c-ps1, Cpt2, Crygs, Scp2, Cth, Cwc15, Cxcl16, Cyb5r2, Dctn5,
Dctn6, Dcun1d5, Dcxr, Dffa, Dglucy, Dmac1, Dnajc15, Dnajc7, Dolpp1, Dram1, Eci2, Eed, Eef1a1, Eif3e, Eif3h, Eif5b, Elp2, Eno1, Enox2, Exo5, Eya1, Faim, Fam114a2, Fam3c, Fbn2,
Fos, Galk2, Ggact, Ggh, Gkap1, Gm10163, Gm10177, Gm12696, Gm15427, Gm15500, Gm29216, Gm9776, Gmds, Gng10, Gpd1l, Gtf2h1, H2ac19, Hdac1, Hmgn2, Hmox2, Hnrnpc, Hoatz, Hsbp1, Hspa5, Htatip2,
Idh1, Ier2, Ift20, Ift22, Ift25, Igbp1, Ik, Isca1, Kctd12, Kif3a, Krcc1, Kyat3, Leprot, Lgals9, Lrrc51, Med21, Med6, Mest, Mettl6, Mnat1, Morf4l1, Mrpl32, Msrb1, Mtx2, Nagk,
Nampt, Narf, Ncbp2, Ndufs4, Ndufs5, Nherf1, Nmrk1, Npc2, Nsa2, Nudcd2, Nudt2, Ostc, Ostf1, Otulin, Pcbd2, Pck2, Pdhb, Phyhd1, Pid1, Plb1, Plgrkt, Plpp1, Pnrc1, Pnrc2, Ppil2,
Ppp3ca, Prelid1, Prex2, Ptgr2, Ptma, Ptn, Ptp4a2, Pts, Rab9, Rala, Rbis, Rbx1, Rmdn1, Rmnd1, Rnaset2b, Rnf115, Rnf7, Ropn1l, Rpl19, Rpl22, Rpl23, Rpl23a, Rpl26, Rpl31, Rpl37rt,
Rpl39, Rpl7, Rpl9, Rps20, Rps24, Rps3a1, Sarnp, Scnm1, Sdhaf2, Selenof, Selenok, Selenos, Sem1, Serpinb1a, Slc16a4, Slc25a33, Slc30a5, Slc31a2, Slc4a1ap, Smarce1, Smim8, Smu1, Snapc5, Snrnp27, Snrnp48,
Snrpb2, Snx32, Snx5, Sp110, Sp140, Spcs2, Srek1ip1, Stx18, Sub1, Sugt1, Taf13, Taf7, Tango2, Tap1, Tbc1d22a, Tbca, Tbpl1, Tceal9, Tceanc2, Tm2d1, Tma7, Tmco1, Tmem126b, Tmem141, Tmem35b,
Trafd1, Triap1, Trim12c, Trmt10b, Trmt1l, Trnp1, Tstd3, Ttc12, Ttc4, Txndc9, Ube2b, Ube2l6, Uchl3, Uqcc1, Uqcrh, Utp11, Vamp3, Veph1, Vipas39, Vma22, Vps26c, Washc3, Ypel5, Zcchc17, Zfand1

Down-regulated or lower (250):
1810055G02Rik, Abcb1a, Abcg4, Abhd2, Abl1, Abtb3, Adarb1, Adcy4, Adgrb2, Adpgk, Aldh3a1, Angptl7, Ank1, Ankrd27, Ankrd40, Aox1, Ap2a1, Apcdd1, Arhgef17, Arrdc4, Dok1, Asap2, Atp6v0e2, Axin2, Axl,
Bbs12, BC030336, BC048403, Bcr, Brd1, Brpf3, Cacna1g, Cacnb3, Cad, Cadm2, Capn5, Carm1, Caskin2, Cbx4, Ccbe1, Ccdc3, Cd109, Cep104, Chd5, Chpf2, Chst11, Clcn2, Clec16a, Clic4, Cmbl,
Cntn2, Cobll1, Cracd, Csdc2, Cspg4, Ctif, Cx3cl1, Ahrr, Cyth3, D630045J12Rik, Daam1, Daam2, Dennd2a, Dio2, Dlg4, Dlx1, Dlx2, Dmtn, Dnm1, Dock5, Drp2, Eeig1, Efs, Eml1, Eno1b,
Enpp1, Epb41l1, Epn2, Ercc4, Extl3, Fam117a, Fam185a, Fbxo32, Fgd1, Fgf2, Fgfbp3, Ficd, Flrt1, Fosl2, Foxf2, Foxo1, Fstl3, Galnt15, Gata2, Gfpt2, Gldn, Gm21451, Gnb4, Gpc1, Gpr45,
Gramd4, Grem2, Hapln4, Hecw2, Hhipl1, Hlcs, Hmgxb3, Hspa12a, Iglon5, Il15ra, Irf2bpl, Itga7, Itgb8, Itih5, Itpr3, Itpripl2, Katnal1, Kif1a, Kif5a, Klhl26, Klk8, Ksr1, Lingo1, Loxl3, Lrig1,
Lrp5, Lrrc32, Lrrk2, Ltbp4, Magi2, Maob, Map1a, Map3k12, Mapk13, Mark1, Med25, Meltf, Mgat3, Mgll, Mmp28, Mrgprf, Msx2, Mtor, Mvb12b, Myo1c, Myo1d, Myo7a, Nav3, Ndor1, Nedd4l,
Net1, Ngef, Nid1, Nod1, Nox4, Nphp3, Nptxr, Nqo1, Nrn1, Nt5e, Ntng2, Nxpe3, Nxph3, Ogdh, Olfm1, Osbpl3, Osbpl5, Otud7b, P4htm, Pcdh1, Pcdh7, Pcdhga11, Pcdhga4, Pcnx1, Pde10a,
Peli2, Per2, Pfas, Phldb1, Phrf1, Pitpnc1, Pitpnm2, Plat, Plcb3, Plcd3, Plpp3, Plxna4, Polr1a, Pptc7, Pkd1, Prrc2b, Ptgfrn, Ptpn3, Tns1, Rapgef1, Rarg, Rerg, Rin1, Ripk2, Rnf145,
Rnf24, Rptor, Samd5, Sema4g, Septin5, Sfxn3, Shroom3, Slc2a3, Slc6a17, Smad3, Smoc2, Sod3, Spry1, Spry4, Srcap, St3gal2, Stac2, Stc1, Stk35, Sync, Sytl1, Tcf20, Tex2, Thbd, Thsd4,
Tirap, Tjp1, Tmem119, Tmem200b, Tmem59l, Traf3ip2, Trak2, Tram2, Trib2, Trp53i11, Tsku, Tspyl3, Usp10, Vwa1, Wfdc1, Wnt11, Zbtb39, Zc3h7b, Zc3hav1l, Zcchc14, Zdhhc8, Zfp109, Zfp664, Zswim4, Zxdc
